AC-53-RC32_0.1uM
Homo sapiens, Harmonizome dataset NIBR DRUG-seq U2OS MoA Box Gene Expression Profiles

Dose=0.1uM, N-[(2S)-1-[[(1S)-1-cyano-3-phenylpropyl]amino]-3-cyclohexyl-1-oxopropan-2-yl]morpholine-4-carboxamide (Novartis, 10002592)

Link: https://pubchem.ncbi.nlm.nih.gov/compound/10002592
Set type: drug perturbation
Association: gene-drug perturbation associations by differential expression of gene following drug perturbation
Measurement: gene expression by RNA-seq

Increased expression (7):
RHOG, PHPT1, SF3B6, RPL31, RPS14, PPDPF, RPS15

Decreased expression (1):
TBC1D17
